Organism: Homo sapiens
Source: Harmonizome dataset Tahoe Therapeutics Tahoe 100M Perturbation Atlas
Set type: drug perturbation
Association: gene-drug perturbation associations by differential expression of gene following drug perturbation
Measurement: gene expression by RNA-seq

Increased expression (100):
- ITGA2 (integrin subunit alpha 2)
- LAMC2 (laminin subunit gamma 2)
- PLOD2 (procollagen-lysine,2-oxoglutarate 5-dioxygenase 2)
- HOOK2 (hook microtubule tethering protein 2)
- AKAP12 (A-kinase anchoring protein 12)
- GBE1 (1,4-alpha-glucan branching enzyme 1)
- OGA (O-GlcNAcase)
- MT2A (metallothionein 2A)
- GAPDH (glyceraldehyde-3-phosphate dehydrogenase)
- BCAR3 (BCAR3 adaptor protein, NSP family member)
- BHLHE40 (basic helix-loop-helix family member e40)
- NAV2 (neuron navigator 2)
- HNRNPA2B1 (heterogeneous nuclear ribonucleoprotein A2/B1)
- SAMD4A (sterile alpha motif domain containing 4A)
- DCBLD2 (discoidin, CUB and LCCL domain containing 2)
- RUNX1 (RUNX family transcription factor 1)
- CDCP1 (CUB domain containing protein 1)
- LIMCH1 (LIM and calponin homology domains 1)
- HERC4 (HECT and RLD domain containing E3 ubiquitin protein ligase 4)
- ARHGAP21 (Rho GTPase activating protein 21)
- DOCK5 (dedicator of cytokinesis 5)
- ELL2 (elongation factor for RNA polymerase II 2)
- AK1 (adenylate kinase 1)
- ATP2C2 (ATPase secretory pathway Ca2+ transporting 2)
- ASPH (aspartate beta-hydroxylase)
- VCL (vinculin)
- PRKCA (protein kinase C alpha)
- OSMR (oncostatin M receptor)
- HSP90AB1 (heat shock protein 90 alpha family class B member 1)
- KCNH8 (potassium voltage-gated channel subfamily H member 8)
- SPTBN1 (spectrin beta, non-erythrocytic 1)
- INTS6 (integrator complex subunit 6)
- HSPA8 (heat shock protein family A (Hsp70) member 8)
- RAB7A (RAB7A, member RAS oncogene family)
- MYH9 (myosin heavy chain 9)
- MAST4 (microtubule associated serine/threonine kinase family member 4)
- SIPA1L1 (signal induced proliferation associated 1 like 1)
- IMMP2L (inner mitochondrial membrane peptidase subunit 2)
- SLC7A11 (solute carrier family 7 member 11)
- DYNC1H1 (dynein cytoplasmic 1 heavy chain 1)
- ENO1 (enolase 1)
- HNRNPU (heterogeneous nuclear ribonucleoprotein U)
- FNIP1 (folliculin interacting protein 1)
- AHNAK (AHNAK nucleoprotein)
- APP (amyloid beta precursor protein)
- SPRED1 (sprouty related EVH1 domain containing 1)
- GOLGA3 (golgin A3)
- FLNB (filamin B)
- SLC2A1 (solute carrier family 2 member 1)
- USP53 (ubiquitin specific peptidase 53)
- BNIP3 (BCL2 interacting protein 3)
- MAGI2 (membrane associated guanylate kinase, WW and PDZ domain containing 2)
- LOC112694756 (uncharaterized LOC112694756)
- NAP1L1 (nucleosome assembly protein 1 like 1)
- METTL15 (methyltransferase 15, mitochondrial 12S rRNA N4-cytidine)
- HDAC4 (histone deacetylase 4)
- TM4SF1 (transmembrane 4 L six family member 1)
- SEPTIN10 (septin 10)
- RERE (arginine-glutamic acid dipeptide repeats)
- GPATCH2L (G-patch domain containing 2 like)
- CNKSR3 (CNKSR family member 3)
- PFKP (phosphofructokinase, platelet)
- CASK (calcium/calmodulin dependent serine protein kinase)
- STC1 (stanniocalcin 1)
- NAMPT (nicotinamide phosphoribosyltransferase)
- FNDC3B (fibronectin type III domain containing 3B)
- NKD1 (NKD inhibitor of Wnt signaling pathway 1)
- SMARCC1 (SWI/SNF related BAF chromatin remodeling complex subunit C1)
- ABTB2 (ankyrin repeat and BTB domain containing 2)
- LHFPL2 (LHFPL tetraspan subfamily member 2)
- ARHGAP5 (Rho GTPase activating protein 5)
- GRAMD1B (GRAM domain containing 1B)
- ROBO1 (roundabout guidance receptor 1)
- CD44 (CD44 molecule (IN blood group))
- APBB2 (amyloid beta precursor protein binding family B member 2)
- PLEC (plectin)
- MACC1 (MET transcriptional regulator MACC1)
- BRIP1 (BRCA1 interacting DNA helicase 1)
- CALU (calumenin)
- PFKFB3 (6-phosphofructo-2-kinase/fructose-2,6-biphosphatase 3)
- MAN2A1 (mannosidase alpha class 2A member 1)
- PPP2R2C (protein phosphatase 2 regulatory subunit Bgamma)
- CDH13 (cadherin 13)
- MACF1 (microtubule actin crosslinking factor 1)
- LOXL2 (lysyl oxidase like 2)
- ERC1 (ELKS/RAB6-interacting/CAST family member 1)
- ATG7 (autophagy related 7)
- ADM (adrenomedullin)
- EGFR (epidermal growth factor receptor)
- DNAJC5 (DnaJ heat shock protein family (Hsp40) member C5)
- PDLIM5 (PDZ and LIM domain 5)
- UBC (ubiquitin C)
- ITGB1 (integrin subunit beta 1)
- FERMT2 (FERM domain containing kindlin 2)
- AHNAK2 (AHNAK nucleoprotein 2)
- FER (FER tyrosine kinase)
- SFTPA2 (surfactant protein A2)
- SUB1 (SUB1 regulator of transcription)
- LNPEP (leucyl and cystinyl aminopeptidase)
- MSN (moesin)

Decreased expression (100):
GRB10, SLC7A2, GPCPD1, MMAB, IGFBP3, TXNRD1, SLC38A1, ERO1A, RIOK3, ATOSA, RAB11FIP1, IFIT2, PMAIP1, EGR1, FDPS, ITGA5, PDE4D, B2M, LGALS3, IFIT3, KLF5, BTG1, SVIL, TLK1, PITPNC1,
FTH1, CMIP, RPS6, UBE2H, SCD, SETD5, ZNF638, MTUS1, TAOK3, SRPK2, UBE2R2, PLAUR, RPL23, REPS1, LMO7, PDE8A, PDE3A, ISG15, SMURF1, FTL, S100A8, PIAS1, TRA2A, HSP90AA1, RIGI,
MUC16, GRB7, FN1, TIMP2, BIRC6, CEACAM5, DSG2, GNAQ, NCOR2, TMOD3, KDM3A, LRRFIP1, FBXO34, AGAP1, NIPBL, PTEN, SMG7, TAX1BP1, IFIH1, HSP90B1, CYP51A1, ARHGAP32, CPNE8, CD2AP, TCF7L2,
TRPM7, CEMIP, ZCCHC7, FBXO32, WDR26, GCLC, MYO1E, HMGCS1, RPS25, SNX9, S100P, ERBIN, ARID4B, GPBP1, COPB2, PMM2, DYNC2I1, NUP58, NCOA3, USP15, EPS8, ESYT2, RALA, C6orf132, KDM5B

Gene set: Balsalazide (sodium hydrate)_NCI-H2122
Balsalazide (sodium hydrate) perturbation in NCI-H2122 cell line (Tahoe Therapeutics)
